# Allantoin_SW 1088

Organism: Homo sapiens
Source: Harmonizome dataset Tahoe Therapeutics Tahoe 100M Perturbation Atlas
Set type: drug perturbation
Association: gene-drug perturbation associations by differential expression of gene following drug perturbation
Measurement: gene expression by RNA-seq

Allantoin perturbation in SW 1088 cell line (Tahoe Therapeutics)

Increased expression (100):
- GAPDH (glyceraldehyde-3-phosphate dehydrogenase)
- MT2A (metallothionein 2A)
- FTH1 (ferritin heavy chain 1)
- SERPINE1 (serpin family E member 1)
- TGFBI (transforming growth factor beta induced)
- FN1 (fibronectin 1)
- MYH9 (myosin heavy chain 9)
- PABPC1 (poly(A) binding protein cytoplasmic 1)
- HSP90AA1 (heat shock protein 90 alpha family class A member 1)
- PTMA (prothymosin alpha)
- POTEF (POTE ankyrin domain family member F)
- HIPK2 (homeodomain interacting protein kinase 2)
- HSP90B1 (heat shock protein 90 beta family member 1)
- NCOR2 (nuclear receptor corepressor 2)
- GSE1 (Gse1 coiled-coil protein)
- RPS8 (ribosomal protein S8)
- EXT1 (exostosin glycosyltransferase 1)
- MT1X (metallothionein 1X)
- HLA-A (major histocompatibility complex, class I, A)
- CCNI (cyclin I)
- ZSWIM6 (zinc finger SWIM-type containing 6)
- LOC112694756 (uncharaterized LOC112694756)
- RPLP1 (ribosomal protein lateral stalk subunit P1)
- STC1 (stanniocalcin 1)
- PKM (pyruvate kinase M1/2)
- PTN (pleiotrophin)
- TNS3 (tensin 3)
- RACK1 (receptor for activated C kinase 1)
- EEF2 (eukaryotic translation elongation factor 2)
- RFC3 (replication factor C subunit 3)
- BASP1 (brain abundant membrane attached signal protein 1)
- RPL12 (ribosomal protein L12)
- RAD51B (RAD51 paralog B)
- TOP1 (DNA topoisomerase I)
- FLNA (filamin A)
- PDE10A (phosphodiesterase 10A)
- NUCKS1 (nuclear casein kinase and cyclin dependent kinase substrate 1)
- PTGES2 (prostaglandin E synthase 2)
- DPYSL2 (dihydropyrimidinase like 2)
- MAP1B (microtubule associated protein 1B)
- HNRNPU (heterogeneous nuclear ribonucleoprotein U)
- RPS24 (ribosomal protein S24)
- NCAPG2 (non-SMC condensin II complex subunit G2)
- RPLP2 (ribosomal protein lateral stalk subunit P2)
- RPL26 (ribosomal protein L26)
- NFAT5 (nuclear factor of activated T cells 5)
- YBX1 (Y-box binding protein 1)
- PDIA4 (protein disulfide isomerase family A member 4)
- ACTN4 (actinin alpha 4)
- WNK1 (WNK lysine deficient protein kinase 1)
- PFN1 (profilin 1)
- RPL32 (ribosomal protein L32)
- RPL37A (ribosomal protein L37a)
- RPS5 (ribosomal protein S5)
- EIF4G3 (eukaryotic translation initiation factor 4 gamma 3)
- HSPD1 (heat shock protein family D (Hsp60) member 1)
- PDLIM5 (PDZ and LIM domain 5)
- NFE2L2 (NFE2 like bZIP transcription factor 2)
- JMJD1C (jumonji domain containing 1C)
- FAM13B (family with sequence similarity 13 member B)
- POM121C (POM121 transmembrane nucleoporin C)
- GPBP1 (GC-rich promoter binding protein 1)
- JAK1 (Janus kinase 1)
- RPL28 (ribosomal protein L28)
- INTS6 (integrator complex subunit 6)
- HMGB1 (high mobility group box 1)
- MICAL2 (microtubule associated monooxygenase, calponin and LIM domain containing 2)
- ECE1 (endothelin converting enzyme 1)
- MED13 (mediator complex subunit 13)
- ANLN (anillin, actin binding protein)
- RPS2 (ribosomal protein S2)
- FTL (ferritin light chain)
- CRIM1 (cysteine rich transmembrane BMP regulator 1)
- MPRIP (myosin phosphatase Rho interacting protein)
- BTBD9 (BTB domain containing 9)
- HSP90AB1 (heat shock protein 90 alpha family class B member 1)
- CLSTN1 (calsyntenin 1)
- SLC38A1 (solute carrier family 38 member 1)
- RPL7 (ribosomal protein L7)
- RPL19 (ribosomal protein L19)
- ITFG1 (integrin alpha FG-GAP repeat containing 1)
- PPP3R1 (protein phosphatase 3 regulatory subunit B, alpha)
- PSMA7 (proteasome 20S subunit alpha 7)
- JPH2 (junctophilin 2)
- TBC1D32 (TBC1 domain family member 32)
- FBXL7 (F-box and leucine rich repeat protein 7)
- ITGAV (integrin subunit alpha V)
- RPL23 (ribosomal protein L23)
- RNF216 (ring finger protein 216)
- RPL37 (ribosomal protein L37)
- BRAF (B-Raf proto-oncogene, serine/threonine kinase)
- CUX1 (cut like homeobox 1)
- MPG (N-methylpurine DNA glycosylase)
- HMGA1 (high mobility group AT-hook 1)
- PTGS2 (prostaglandin-endoperoxide synthase 2)
- EEF1A1 (eukaryotic translation elongation factor 1 alpha 1)
- CSE1L (chromosome segregation 1 like)
- SIPA1L1 (signal induced proliferation associated 1 like 1)
- ACIN1 (apoptotic chromatin condensation inducer 1)
- PCOLCE (procollagen C-endopeptidase enhancer)

Decreased expression (100):
- HSPA5 (heat shock protein family A (Hsp70) member 5)
- HYCC1 (hyccin PI4KA lipid kinase complex subunit 1)
- ERO1A (endoplasmic reticulum oxidoreductase 1 alpha)
- TMSB10 (thymosin beta 10)
- COL1A2 (collagen type I alpha 2 chain)
- VIM (vimentin)
- AKAP9 (A-kinase anchoring protein 9)
- COL6A3 (collagen type VI alpha 3 chain)
- RABGEF1 (RAB guanine nucleotide exchange factor 1)
- HLA-B (major histocompatibility complex, class I, B)
- TENT5A (terminal nucleotidyltransferase 5A)
- KCNMA1 (potassium calcium-activated channel subfamily M alpha 1)
- ELL2 (elongation factor for RNA polymerase II 2)
- SLC2A1 (solute carrier family 2 member 1)
- IGFBP3 (insulin like growth factor binding protein 3)
- KDM5B (lysine demethylase 5B)
- SLC16A1 (solute carrier family 16 member 1)
- CADM1 (cell adhesion molecule 1)
- OGA (O-GlcNAcase)
- SEMA5A (semaphorin 5A)
- FAM13A (family with sequence similarity 13 member A)
- HIBADH (3-hydroxyisobutyrate dehydrogenase)
- ZNF292 (zinc finger protein 292)
- ZEB2 (zinc finger E-box binding homeobox 2)
- ATP13A3 (ATPase 13A3)
- KAZN (kazrin, periplakin interacting protein)
- PHLDA1 (pleckstrin homology like domain family A member 1)
- CDH13 (cadherin 13)
- TAX1BP1 (Tax1 binding protein 1)
- FHIP1A (FHF complex subunit HOOK interacting protein 1A)
- KMT2C (lysine methyltransferase 2C)
- NKTR (natural killer cell triggering receptor)
- ROBO1 (roundabout guidance receptor 1)
- ABCA1 (ATP binding cassette subfamily A member 1)
- UBE2H (ubiquitin conjugating enzyme E2 H)
- AP3B1 (adaptor related protein complex 3 subunit beta 1)
- LOXL2 (lysyl oxidase like 2)
- RTN4 (reticulon 4)
- HOOK2 (hook microtubule tethering protein 2)
- GCC2 (GRIP and coiled-coil domain containing 2)
- IQGAP1 (IQ motif containing GTPase activating protein 1)
- MON2 (MON2 regulator of endosome-to-Golgi trafficking)
- ELF2 (E74 like ETS transcription factor 2)
- ANKRD28 (ankyrin repeat domain 28)
- ERRFI1 (ERBB receptor feedback inhibitor 1)
- NAMPT (nicotinamide phosphoribosyltransferase)
- USP34 (ubiquitin specific peptidase 34)
- PPP6R3 (protein phosphatase 6 regulatory subunit 3)
- RAI14 (retinoic acid induced 14)
- PRELID2 (PRELI domain containing 2)
- ANXA5 (annexin A5)
- TAGLN2 (transgelin 2)
- TRA2A (transformer 2 alpha homolog)
- WTAP (WT1 associated protein)
- MMAB (metabolism of cobalamin associated B)
- AFTPH (aftiphilin)
- ZC3HAV1 (zinc finger CCCH-type containing, antiviral 1)
- TRIO (trio Rho guanine nucleotide exchange factor)
- SEC22A (SEC22 homolog A, vesicle trafficking protein)
- NRXN3 (neurexin 3)
- RASAL2 (RAS protein activator like 2)
- P4HA1 (prolyl 4-hydroxylase subunit alpha 1)
- DENND4A (DENN domain containing 4A)
- KANSL1 (KAT8 regulatory NSL complex subunit 1)
- JARID2 (jumonji and AT-rich interaction domain containing 2)
- ARF4 (ARF GTPase 4)
- CHD1 (chromodomain helicase DNA binding protein 1)
- PDPK1 (3-phosphoinositide dependent protein kinase 1)
- PGK1 (phosphoglycerate kinase 1)
- HELZ (helicase with zinc finger)
- TFPI2 (tissue factor pathway inhibitor 2)
- GLS2 (glutaminase 2)
- MARCHF6 (membrane associated ring-CH-type finger 6)
- SEMA3A (semaphorin 3A)
- MAP4K5 (mitogen-activated protein kinase kinase kinase kinase 5)
- TBC1D23 (TBC1 domain family member 23)
- FBXW7 (F-box and WD repeat domain containing 7)
- S100A10 (S100 calcium binding protein A10)
- MORC3 (MORC family CW-type zinc finger 3)
- AHNAK (AHNAK nucleoprotein)
- PDIA5 (protein disulfide isomerase family A member 5)
- ASCC3 (activating signal cointegrator 1 complex subunit 3)
- RPS6KC1 (ribosomal protein S6 kinase C1)
- RAP1B (RAP1B, member of RAS oncogene family)
- CALD1 (caldesmon 1)
- CUL3 (cullin 3)
- SLC8A1 (solute carrier family 8 member A1)
- GORASP2 (golgi reassembly stacking protein 2)
- RLF (RLF zinc finger)
- LUC7L2 (LUC7 like 2, pre-mRNA splicing factor)
- GARS1 (glycyl-tRNA synthetase 1)
- ZFC3H1 (zinc finger C3H1-type containing)
- SKAP2 (src kinase associated phosphoprotein 2)
- ZNF644 (zinc finger protein 644)
- ANKIB1 (ankyrin repeat and IBR domain containing 1)
- MAPK8 (mitogen-activated protein kinase 8)
- IFRD1 (interferon related developmental regulator 1)
- CD2AP (CD2 associated protein)
- LMAN1 (lectin, mannose binding 1)
- SEPTIN2 (septin 2)
